# MGS656 Human skel muscle age50y or more POLG1 mut v healthy GSE18715

Organism: Homo sapiens
Source: Enrichr library SysMyo Muscle Gene Sets
Set type: genes differentially expressed in disease samples or models against controls
Resource: http://sys-myo.rhcloud.com/

Down-regulated or lower (6):
- IRX3 (iroquois homeobox 3)
- LRFN3 (leucine rich repeat and fibronectin type III domain containing 3)
- PTPN20 (protein tyrosine phosphatase non-receptor type 20)
- PEX6 (peroxisomal biogenesis factor 6)
- ACTN3 (actinin alpha 3)
- TMEM120A (transmembrane protein 120A)

Study: GSE18715
